# CPC003 HA1E 24H-ranolazine-10.0

Organism: Homo sapiens
Source: Enrichr library LINCS L1000 Chem Pert
Set type: genes differentially expressed after treatment with a drug or compound
Resource: https://clue.io/

Up-regulated or higher (56):
ITGA10, DNMT1, P2RY13, PMEPA1, CTNNAL1, FBXO21, BEX4, GAPDH, SNX11, INO80B, ABCA6, ITPR1, MAP1LC3B, TAPBPL, EIF5A, KIAA0894, CPD, WWOX, AKAP13, HSPA13, RPAIN, PSG3, SPICE1, SFRP1, NR4A2,
CDC14A, PPFIBP2, MPP3, IFNAR1, KDM4A, YRDC, TBC1D1, HUNK, YIPF1, SIGLEC8, YME1L1, KIAA0509, NPR1, HUS1, PRPF18, NRXN2, UBR7, PTMA, CDH3, OSBPL7, SOS2, CEP76, NPRL3, MOG, DNAJB4,
ITGB1BP1, CCDC30, IGHMBP2, ST8SIA3, KERA, ARHGAP12

Down-regulated or lower (27):
CHD7, DHRS2, BAX, BBS4, DNAJC4, CSH1, CCZ1, RFC5, CYP2A7, PLP2, SZRD1, PRB1, AQP1, C6orf62, CPS1-IT1, CEP135, MNAT1, ARRB2, ATG3, NALF2, NOP14-AS1, NFIL3, CACFD1, HCG4, DYRK1B,
CLDN7, DSCR4
